# CPD002 MCF7 24H-vidarabine-10.0

Organism: Homo sapiens
Source: Enrichr library LINCS L1000 Chem Pert
Set type: genes differentially expressed after treatment with a drug or compound
Resource: https://clue.io/

Up-regulated or higher (40):
- ALDH1A3 (aldehyde dehydrogenase 1 family member A3)
- ARHGEF10 (Rho guanine nucleotide exchange factor 10)
- ARIH1 (ariadne RBR E3 ubiquitin protein ligase 1)
- ASMTL (acetylserotonin O-methyltransferase like)
- ATOSB (atos homolog B)
- ATXN2L (ataxin 2 like)
- BMP10 (bone morphogenetic protein 10)
- C1orf35 (chromosome 1 open reading frame 35)
- C1orf56 (chromosome 1 open reading frame 56)
- CHIC2 (cysteine rich hydrophobic domain 2)
- FOXM1 (forkhead box M1)
- HBB (hemoglobin subunit beta)
- HUS1 (HUS1 checkpoint clamp component)
- ID3 (inhibitor of DNA binding 3)
- IMPG1 (interphotoreceptor matrix proteoglycan 1)
- INF2 (inverted formin 2)
- INO80B (INO80 complex subunit B)
- ITPR1 (inositol 1,4,5-trisphosphate receptor type 1)
- LSM14A (LSM14A mRNA processing body assembly factor)
- MARS1 (methionyl-tRNA synthetase 1)
- MLEC (malectin)
- NCKAP1 (NCK associated protein 1)
- NPRL3 (NPR3 like, GATOR1 complex subunit)
- PATJ (PATJ crumbs cell polarity complex component)
- PIGF (phosphatidylinositol glycan anchor biosynthesis class F)
- POU3F2 (POU class 3 homeobox 2)
- PPP2R5B (protein phosphatase 2 regulatory subunit B'beta)
- PRPF18 (pre-mRNA processing factor 18)
- PTMA (prothymosin alpha)
- SERPINA6 (serpin family A member 6)
- SHTN1 (shootin 1)
- SIGLEC8 (sialic acid binding Ig like lectin 8)
- SOS2 (SOS Ras/Rho guanine nucleotide exchange factor 2)
- SPICE1 (spindle and centriole associated protein 1)
- TBC1D1 (TBC1 domain family member 1)
- TDRD3 (tudor domain containing 3)
- UGT8 (UDP glycosyltransferase 8)
- ZNF10 (zinc finger protein 10)
- ZNF821 (zinc finger protein 821)
- ZSWIM8 (zinc finger SWIM-type containing 8)

Down-regulated or lower (80):
ACRV1, ACTC1, ADCY2, ADGRB1, ADRB2, ANKRD12, AP1M2, AREG, ARFGEF1, ARRB2, ATXN10, BACE2, BAHD1, BCLAF1, BTK, C6orf62, CASP10, CASP2, CBLB, CD207, CD81, CDH4, CEP83, CFLAR, CIB2,
CIRBP, CISD1, CLDN18, CLN3, COG7, COL6A1, CREB3L1, CREBBP, CREBZF, CSTF1, CXCR3, DHDDS, DHRS2, DICER1, DNAH17, DNTTIP2, DPT, DTX3, DUSP4, EBP, EP300, EPB41L1, ERAP1, EXT2, FGFR2,
GNG11, HADHB, HEMK1, HLF, HLTF, HMGCR, HSPH1, IGHM, INPP1, LSR, MELK, METRN, MLLT11, MRPS16, NALF2, NOTCH1, NPEPL1, OXA1L, PIN1, POLE2, PRB1, RAI14, RETREG2, REX1BD, RSRP1,
TICAM1, TMCO1, TRAPPC11, WASHC4, ZNF586
